Organism: Homo sapiens
Source: Enrichr library LINCS L1000 Chem Pert
Set type: genes differentially expressed after treatment with a drug or compound
Resource: https://clue.io/

Up-regulated or higher (60):
- ADCK2 (aarF domain containing kinase 2)
- AKAP13 (A-kinase anchoring protein 13)
- ALDH7A1 (aldehyde dehydrogenase 7 family member A1)
- AP2S1 (adaptor related protein complex 2 subunit sigma 1)
- APOOL (apolipoprotein O like)
- ATP2B1 (ATPase plasma membrane Ca2+ transporting 1)
- BRD3OS (BRD3 opposite strand)
- CACNA1I (calcium voltage-gated channel subunit alpha1 I)
- CD163 (CD163 molecule)
- CDX1 (caudal type homeobox 1)
- CYP2A6 (cytochrome P450 family 2 subfamily A member 6)
- DCAF11 (DDB1 and CUL4 associated factor 11)
- DLEC1 (DLEC1 cilia and flagella associated protein)
- EPS15 (epidermal growth factor receptor pathway substrate 15)
- ERG (ETS transcription factor ERG)
- FBLN2 (fibulin 2)
- GFAP (glial fibrillary acidic protein)
- GLRX (glutaredoxin)
- GORASP2 (golgi reassembly stacking protein 2)
- HBB (hemoglobin subunit beta)
- HFE (homeostatic iron regulator)
- HSPG2 (heparan sulfate proteoglycan 2)
- HTR3A (5-hydroxytryptamine receptor 3A)
- HUNK (hormonally up-regulated Neu-associated kinase)
- HUS1 (HUS1 checkpoint clamp component)
- IER3IP1 (immediate early response 3 interacting protein 1)
- IKZF1 (IKAROS family zinc finger 1)
- IMPG1 (interphotoreceptor matrix proteoglycan 1)
- ITGA2B (integrin subunit alpha 2b)
- ITM2B (integral membrane protein 2B)
- JAG1 (jagged canonical Notch ligand 1)
- KCNMA1 (potassium calcium-activated channel subfamily M alpha 1)
- KIF18B (kinesin family member 18B)
- KRT31 (keratin 31)
- KRT85 (keratin 85)
- KSR1 (kinase suppressor of ras 1)
- LEPR (leptin receptor)
- NABP1 (nucleic acid binding protein 1)
- NPM1 (nucleophosmin 1)
- NPRL3 (NPR3 like, GATOR1 complex subunit)
- NR4A2 (nuclear receptor subfamily 4 group A member 2)
- NR4A3 (nuclear receptor subfamily 4 group A member 3)
- OCM2 (oncomodulin 2)
- OGT (O-linked N-acetylglucosamine (GlcNAc) transferase)
- PREPL (prolyl endopeptidase like)
- PRNP (prion protein (Kanno blood group))
- PRPF18 (pre-mRNA processing factor 18)
- PYY (peptide YY)
- RAD50 (RAD50 double strand break repair protein)
- RARB (retinoic acid receptor beta)
- RENBP (renin binding protein)
- SIGLEC8 (sialic acid binding Ig like lectin 8)
- SMYD3 (SET and MYND domain containing 3)
- SPICE1 (spindle and centriole associated protein 1)
- TAF1A (TATA-box binding protein associated factor, RNA polymerase I subunit A)
- TCF12 (transcription factor 12)
- TG (thyroglobulin)
- YRDC (yrdC N6-threonylcarbamoyltransferase domain containing)
- ZNF329 (zinc finger protein 329)
- ZNF821 (zinc finger protein 821)

Down-regulated or lower (48):
ACBD3 ACOX3 ACRV1 ACTN2 ADCY2 ADK APC2 ASMTL BBLN BRD4 C3 CALCRL CCL5 CEP68 CLEC16A COG7 COLGALT2 COQ8A CRK CRYZ CSTF1 DDR1 DNM1L DOCK6 DUSP26
EHMT1 EPB41L1 ERBB2 EXT1 EYA2 GJD2 GPD2 KIF14 KXD1 MBNL1 MMP1 MPC2 MTHFD2 NFIL3 NOTCH1 PPP2R3C PRDX6 RBMS1 RFC2 SLC19A4P TFDP1 TNFRSF21 TRMT5

Gene list: CPC001 HA1E 6H-gsk-3b inhibitor viii-10.0
